CRCGN014_HEPG2_3H:C19
Homo sapiens, Harmonizome dataset Carcinogenome Chemical Perturbation Carcinogenicity Signatures

hc blue no. 2 40.0 um perturbation at 3 h in HEPG2 (Carcinogenome)

Set type: small molecule perturbation
Association: gene-small molecule perturbation associations by differential expression of gene following small molecule perturbation
Measurement: gene expression by L1000 assay

Increased expression (23):
- RRS1 (regulator of ribosome synthesis 1)
- ATP11B (ATPase phospholipid transporting 11B (putative))
- INPP4B (inositol polyphosphate-4-phosphatase type II B)
- PLSCR3 (phospholipid scramblase 3)
- MOK (MOK protein kinase)
- MLLT11 (MLLT11 transcription factor 7 cofactor)
- NOTCH1 (notch receptor 1)
- TESK1 (testis associated actin remodelling kinase 1)
- CHMP6 (charged multivesicular body protein 6)
- MEF2C (myocyte enhancer factor 2C)
- NUDT9 (nudix hydrolase 9)
- INTS3 (integrator complex subunit 3)
- SYNGAP1 (synaptic Ras GTPase activating protein 1)
- PPP1R13B (protein phosphatase 1 regulatory subunit 13B)
- EPHB2 (EPH receptor B2)
- SHC1 (SHC adaptor protein 1)
- STXBP2 (syntaxin binding protein 2)
- CYCS (cytochrome c, somatic)
- SFTPB (surfactant protein B)
- CRIP2 (cysteine rich protein 2)
- SMIM40 (small integral membrane protein 40)
- ANO1 (anoctamin 1)
- DYNLT3 (dynein light chain Tctex-type 3)

Decreased expression (25):
- ZNF586 (zinc finger protein 586)
- CNDP2 (carnosine dipeptidase 2)
- OXA1L (OXA1L mitochondrial inner membrane insertase)
- PECR (peroxisomal trans-2-enoyl-CoA reductase)
- CCDC86 (coiled-coil domain containing 86)
- TLR4 (toll like receptor 4)
- GTPBP8 (GTP binding protein 8)
- LDHD (lactate dehydrogenase D)
- TLCD3A (TLC domain containing 3A)
- HMGCS1 (3-hydroxy-3-methylglutaryl-CoA synthase 1)
- CCNB2 (cyclin B2)
- GOLT1B (golgi transport 1B)
- ADI1 (acireductone dioxygenase 1)
- EIF5 (eukaryotic translation initiation factor 5)
- IARS2 (isoleucyl-tRNA synthetase 2, mitochondrial)
- SNX11 (sorting nexin 11)
- PLEKHJ1 (pleckstrin homology domain containing J1)
- GFPT2 (glutamine--fructose-6-phosphate transaminase 2)
- CCNB1 (cyclin B1)
- ZNF134 (zinc finger protein 134)
- HEATR1 (HEAT repeat containing 1)
- HLA-DMA (major histocompatibility complex, class II, DM alpha)
- DDX6 (DEAD-box helicase 6)
- PIK3C2G (phosphatidylinositol-4-phosphate 3-kinase catalytic subunit type 2 gamma)
- EGF (epidermal growth factor)
